# BA-16-GI09_10uM

Organism: Homo sapiens
Source: Harmonizome dataset NIBR DRUG-seq U2OS MoA Box Gene Expression Profiles
Set type: drug perturbation
Association: gene-drug perturbation associations by differential expression of gene following drug perturbation
Measurement: gene expression by RNA-seq

Dose=10uM, Tram-34, Gardos channel, SK41, IK1) Channel Blockers;Intermediate Conductance K(Ca) 3.1 (IKCa1 targeting KCNN4 (Novartis, 656734)

Increased expression (15):
FTL HSPB1 SERF2 BLVRB RPL18A MT1E YBX1 RPLP1 RPS19 C19orf33 RABAC1 RPL36 APRT RPL28 BOLA2B

Decreased expression (6):
- LPCAT3 (lysophosphatidylcholine acyltransferase 3)
- SCD (stearoyl-CoA desaturase)
- SREBF1 (sterol regulatory element binding transcription factor 1)
- FASN (fatty acid synthase)
- NFKBIA (NFKB inhibitor alpha)
- DHCR7 (7-dehydrocholesterol reductase)

Link: https://pubchem.ncbi.nlm.nih.gov/compound/656734
